# wortmannin

Organism: Homo sapiens
Source: DSigDB
Evidence: expression signature from Connectivity Map microarrays

Down in HL60 cells (5):
- SLC7A11 (solute carrier family 7 member 11)
- PSAT1 (phosphoserine aminotransferase 1)
- CTH (cystathionine gamma-lyase)
- SLC7A5 (solute carrier family 7 member 5)
- CHAC1 (ChaC glutathione specific gamma-glutamylcyclotransferase 1)

Up in HL60 cells (1):
- IFIT1 (interferon induced protein with tetratricopeptide repeats 1)

Down in MCF7 cells (3):
IFRD1 P2RY2 MCM10

Up in MCF7 cells (80):
- ABCG1 (ATP binding cassette subfamily G member 1)
- AKR1C3 (aldo-keto reductase family 1 member C3)
- ANK3 (ankyrin 3)
- ANKRA2 (ankyrin repeat family A member 2)
- ATF3 (activating transcription factor 3)
- ATXN3 (ataxin 3)
- BAG1 (BAG cochaperone 1)
- BCL2L11 (BCL2 like 11)
- BCL6 (BCL6 transcription repressor)
- BMERB1 (bMERB domain containing 1)
- BNIP3L (BCL2 interacting protein 3 like)
- BTG1 (BTG anti-proliferation factor 1)
- BTG2 (BTG anti-proliferation factor 2)
- C14orf132 (chromosome 14 open reading frame 132)
- CALHM2 (calcium homeostasis modulator family member 2)
- CBLB (Cbl proto-oncogene B)
- CCDC170 (coiled-coil domain containing 170)
- CCDC28A (coiled-coil domain containing 28A)
- CCNG2 (cyclin G2)
- CD55 (CD55 molecule (Cromer blood group))
- CDK19 (cyclin dependent kinase 19)
- CEMIP (cell migration inducing hyaluronidase 1)
- COQ8A (coenzyme Q8A)
- CROCCP2 (CROCC pseudogene 2)
- DDIT3 (DNA damage inducible transcript 3)
- DEPTOR (DEP domain containing MTOR interacting protein)
- DNAJC12 (DnaJ heat shock protein family (Hsp40) member C12)
- DUSP4 (dual specificity phosphatase 4)
- EGR1 (early growth response 1)
- FAM13B (family with sequence similarity 13 member B)
- FAM174B (family with sequence similarity 174 member B)
- FAXDC2 (fatty acid hydroxylase domain containing 2)
- FOXN3 (forkhead box N3)
- FOXO3 (forkhead box O3)
- FOXO3B (forkhead box O3B)
- GABARAPL1 (GABA type A receptor associated protein like 1)
- GABARAPL3 (GABA type A receptor associated protein like 3 (pseudogene))
- GADD45B (growth arrest and DNA damage inducible beta)
- GDF15 (growth differentiation factor 15)
- GRB7 (growth factor receptor bound protein 7)
- HBP1 (HMG-box transcription factor 1)
- HECA (HECA ribonucleoprotein granule regulator)
- HSD17B11 (hydroxysteroid 17-beta dehydrogenase 11)
- INPP5K (inositol polyphosphate-5-phosphatase K)
- INSR (insulin receptor)
- IRS2 (insulin receptor substrate 2)
- KDM3A (lysine demethylase 3A)
- KLF6 (KLF transcription factor 6)
- KLHL24 (kelch like family member 24)
- MAFF (MAF bZIP transcription factor F)
- MARF1 (meiosis regulator and mRNA stability factor 1)
- MIR612 (microRNA 612)
- MNT (MAX network transcriptional repressor)
- MXI1 (MAX interactor 1, dimerization protein)
- NDRG1 (N-myc downstream regulated 1)
- NEAT1 (nuclear paraspeckle assembly transcript 1)
- PNRC1 (proline rich nuclear receptor coactivator 1)
- PPP1R15A (protein phosphatase 1 regulatory subunit 15A)
- PSPC1 (paraspeckle component 1)
- PTBP2 (polypyrimidine tract binding protein 2)
- RETREG3 (reticulophagy regulator family member 3)
- RPS6KA5 (ribosomal protein S6 kinase A5)
- RTN2 (reticulon 2)
- SAT1 (spermidine/spermine N1-acetyltransferase 1)
- SIK1 (salt inducible kinase 1)
- SIK3 (SIK family kinase 3)
- SLC29A3 (solute carrier family 29 member 3)
- SLC2A10 (solute carrier family 2 member 10)
- SLC7A11 (solute carrier family 7 member 11)
- SMOX (spermine oxidase)
- SMPDL3A (sphingomyelin phosphodiesterase acid like 3A)
- SNHG32 (small nucleolar RNA host gene 32)
- STON1 (stonin 1)
- THAP9-AS1 (THAP9 antisense RNA 1)
- TM4SF1 (transmembrane 4 L six family member 1)
- TSC22D3 (TSC22 domain family member 3)
- TXNIP (thioredoxin interacting protein)
- VAMP4 (vesicle associated membrane protein 4)
- WDR19 (WD repeat domain 19)
- YPEL5 (yippee like 5)

Up in PC3 cells (2):
CCNG2, KLHL24
